Secoisolariciresinol
Homo sapiens, Enrichr library LINCS L1000 Chem Pert Consensus Sigs

Set type: genes differentially expressed after treatment with a drug or compound
Resource: https://maayanlab.cloud/sigcom-lincs/#/Download

Up-regulated or higher (246):
REEP1, FLNC, SCD5, GULP1, ASAP1, ARHGDIB, ATP6V1G1, ARL4A, NUP50, LCN2, NFIB, GALNT11, SCML2, UGCG, GNE, RGS10, POLR2I, THOC7, COA3, CYTIP, PLBD1, NKX3-1, RBX1, IKZF1, FGF13,
A2M, CLC, PPP1R3C, PLA1A, ZNF302, RASGRP1, ACP5, TYRP1, CXCL14, FILIP1L, ISL1, PQBP1, GUCY1A1, BBOX1, COCH, AMIGO2, ELOB, NSG1, DEGS1, NDUFA6, QPCT, SYNJ2BP, LTBP1, CADPS2, MFAP4,
NFATC3, CD200, LDLRAD4, SFRP1, PDLIM3, ATP5ME, SHB, CD52, MFAP3L, CDH2, COX7B, TBC1D16, TUBB2B, TMX4, MID1, ITGAM, ESRP2, CEACAM8, PRIM1, ACTC1, TCN1, CHIC2, UQCR10, EGR2, ANK2,
PCNA, BLNK, PRG2, MXRA7, MSMB, PTPRC, MGAT2, PFDN4, GREM1, EIF4E, PLN, COXFA4, FHOD3, ZW10, MYH11, GAL, CCL19, GALNT6, TBC1D9, PROM1, S100P, RGL1, MTCL1, CSRP2, AK4,
DKK1, DEFA4, GLTP, MFHAS1, MBP, TBC1D8, NNMT, CYP4F3, SPINK5, STK39, MECOM, ZBTB20, FRZB, FHL1, DMAC2L, ZNF586, DLK1, MGLL, ALDH2, KCNJ16, GLB1L2, SNX7, ABCC4, SLC3A1, DEFB1,
TARP, IL20RA, KRT23, DAAM1, KLK2, SERPINB3, ADGRG2, TXNDC9, RGS5, SEMA6A, CALML3, SPINK2, WSB2, SERPINB4, POLE2, BTBD3, CLDN10, LAMB1, ADGRF5, FRMD4B, LSM3, PCOLCE2, MANSC1, AUTS2, GNAI1,
PHLDA1, CHRDL1, DES, LXN, PKP1, OPHN1, LTF, OXTR, ACTG2, FABP5, KRR1, NPY, SAMD4A, EHF, NUTF2, FXYD2, FASTKD3, RND3, TFPI2, PCLO, WWTR1, GPNMB, DIPK1A, PDZK1, CHAC1,
IDH2, MMP9, PTGIS, EVL, SNRPG, CLTA, MICALL1, MREG, COL4A3, KLK3, TFAP2C, CKB, MOXD1, TRAPPC2L, SUV39H1, CD1C, CRISP3, IGF1, PLEKHA5, F5, SYNM, DYNLL1, ADGRG6, LSM5, PCSK6,
MPC1, TIMM17B, GRWD1, AP5M1, ARG1, FAM149A, SS18L2, INHBB, HSPB8, LPAR1, CD8B, KRT1, ICA1, CCNF, CXCL9, ARG2, COL2A1, FGFR3, GTF2H5, ATP6V1D, COX6B1, LYZ, BICC1, IL33, SH3BGRL,
MAF, CHMP4A, CBR3, CXCL13, PDZK1IP1, CCNB2, SCAND1, SLA, CNN1, SAMSN1, TBL1X, ERG, OSBPL8, G0S2, PXDC1, TIMM9, C7, INPP4B, ACSL1, SORBS1, PLPPR4

Down-regulated or lower (245):
CYBRD1, TBX3, UCHL1, RHOA, KLF6, SULT1A1, UBE2H, NKX2-1, RAB11FIP1, TSHR, SFTPB, PCBP1, GRIA2, MAMLD1, PLAU, MT1E, TALDO1, CNPY3, AKR1B1, ATP2B4, PRTN3, RELA, TGFBR3, LMO3, POLG2,
HLA-B, BTG2, CRLF1, SEMA3B, LAMB3, GADD45A, LGR5, NMB, CALM3, FCER1G, CTTN, COQ8A, RNF167, LGALS1, RSRC2, IFITM2, GANAB, GFAP, FNDC3A, UBR5, LPL, CPSF1, TRAM1, TENT5A, FEZ1,
SLC1A3, SF3B2, EIF3I, LTBP2, HMOX1, NREP, TG, YME1L1, CDKN1A, PGGHG, BTBD2, SLC30A5, CREB3L2, LMNA, IL1A, SYBU, CAPN2, TSPAN7, CXCL10, PSMD2, TMEM259, UGT2B17, OSR2, FRY, HSP90AA1,
TSC22D1, SERPINI1, PLSCR3, CCL2, KRT19, P4HTM, ELP1, OLFML2A, DDOST, BSG, TRIM22, NTRK2, LTA4H, BTG3, RADX, KRT7, TTC3, PLEKHB1, ABHD14A, SCRIB, ARMCX3, LAMP5, SEC31A, ITGA3, HUWE1,
CTH, PMP22, STIP1, RAB1A, ITPR3, BST2, HOXB6, RRS1, PFN2, IL32, DGAT1, KYNU, KRT17, RNH1, MCTP2, MICAL2, MYBL1, FAM171A1, PLAUR, INHBA, GCLM, MT2A, DKK2, IGSF1, ELL2,
MBOAT7, MX2, DDIT4, ASNS, MT1HL1, KIFAP3, SERPINB2, PSAP, TNNT1, ALDH3A2, EMP1, COPA, HSP90AB1, MMP11, SCGB2A2, IFITM3, HERPUD1, TNFSF10, PPFIA1, PPME1, SLC39A4, PAK1, RELB, SNED1, SIK1,
IPO13, LTBP3, GLUL, PEA15, TNFRSF10B, CYP1A1, PHLDA2, CX3CR1, IL33R, TRH, PAPSS1, MT1H, LITAF, MT1F, CPB1, FAM117A, PUF60, PLAT, ID1, SGCB, NCF2, SLIT1, PLD3, PDIA6, PDGFD,
MICB, SRPRA, LAMC2, CCNB1IP1, CDK6, CST3, RTN4, RPS5, IFI30, CXCL8, AIM2, PANX1, CYC1, EIF5, TIMP3, GPATCH8, SH3YL1, ITM2A, ADIRF, GPM6A, HBB, CLNS1A, AP2B1, PI4KA, COL8A1,
FTL, LSS, CD14, TKTL1, HSPA9, LRP4, KLF5, GPRC5A, SOD1, DEPP1, MT1G, IFITM1, DNASE2, VPS13B, IGFBP2, POSTN, AKR7A3, SCG5, ITPRID2, MDFIC, B2M, SVIL, DNAJB2, DNAJC6, EIF5A,
GDI1, CA11, P2RX4, HSPH1, PNMA8A, EIF4G1, FADS3, SFRP4, COL11A1, JUNB, UBXN7, CLASRP, SULT1A2, CDC37, ACKR3, DIRAS3, CEMIP, SLC39A6, HSPA6, ATF3
